# FAM89B

Organism: Homo sapiens
Source: Harmonizome dataset CM4AI KOLF21J CRISPRi Gene Perturbation Atlas
Set type: gene perturbation
Association: gene-gene perturbation associations by differential expression of gene A following perturbation of gene B
Measurement: gene expression by RNA-seq

Increased expression (221):
XPNPEP2, CYP4A11, CDKN2B, APOA2, OLIG3, SLC30A2, CIITA, GPR26, GIMAP7, TRIM77, OSGIN1, HGD, ZNF467, UPK3B, LURAP1L, UCN, SLC5A7, CDH5, NIPSNAP3B, XAF1, ACTG2, NDST4, SLC39A5, GFI1, GYS2,
AIPL1, GSTT2, RNF39, NMUR1, PRDM8, KIAA1755, TECTB, DDX53, LUZP4, LGALS2, TAS2R19, RFPL3, SFTPB, BHLHE40, COX15, CD69, FOXL2NB, COL15A1, RFX6, CRYGB, AMELX, EXOC1L, PROP1, SPI1, FMO2,
CYP2C9, C1QTNF9B, ABCC11, SLC25A2, DOK7, GRAP, AVPR1A, MCHR1, HBG1, ADAMTSL4-AS2, LRRC8C-DT, CIMAP1C, LHFPL7, GSTT4, ODAPH, TMEM273, ELOA2, TCIM, ZNF705A, OSTN, VSX2, MTNR1B, SLC35D3, IL12RB1, IL36G,
E2F4, RS1, MS4A6E, HNF4A, ZIC4, TACSTD2, ADGRG1, PNPLA1, LRRC72, PTH, CNTFR, MYOG, LSP1, COG1, SLC9A3, ARNT, LOX, POU1F1, SPATA3, TBPL2, MOB1B, CCL19, ANKRD62, PRSS54, ARL13A,
EVPLL, TAF7L, ALOX15B, CARD6, AMN, ABCA10, DMTN, SLC7A4, SLCO2B1, VWA7, CAMK2B, HHLA2, ADORA3, C11orf96, SLCO2A1, CHI3L2, CEBPE, SCGB1D2, DHH, CLIC3, MYLK2, COL6A5, HELT, MYF5, LENEP,
APOF, PIK3C2G, ACTR3C, ZBED6, CPA2, MSLN, FKBP1C, HTR4, LHB, TF, TGM4, KCNK15, TCN1, IL33, OPN1LW, SLC17A1, CCDC177, ANXA2R, ZP2, TRPM2, TTC9B, ENTPD8, NYX, LY6G6D, RGS8,
CITED1, POTEI, CGB7, FGF18, CYP2C19, IBSP, ITPKA, GBA3, LAMP3, SLC34A2, SLC6A8, CASP3, C22orf39, MUTYH, PIK3R3, RRP9, PPP2R5D, CHIT1, TGFBRAP1, VMP1, FABP5, RIPOR1, TESC, SHPK, ACOT12,
SLC26A9, DNAJC22, CPZ, FGFBP3, TEX53, TMEM255A, GAS6, UBE2N, CAPNS1, KCNF1, SOX30, MSTO1, PCTP, TBCD, PROZ, GPANK1, PDAP1, SMC5, FHOD3, ENOX2, ATF4, ZC3H15, ZNF664, GPRC5B, SNRNP25,
MTUS2, HDAC3, FOXB1, CLDN19, XXYLT1, COQ10A, HTR2C, TM7SF3, AP2A1, TPR, TSSC4, COCH, DEF8, BDNF, ZNF680, MYCT1, ZNF518B, SELENOM, CEMIP2, FZR1, TCP1

Decreased expression (104):
- GREP1 (glycine rich extracellular protein 1)
- KCNE1 (potassium voltage-gated channel subfamily E regulatory subunit 1)
- TNFSF4 (TNF superfamily member 4)
- ITIH6 (inter-alpha-trypsin inhibitor heavy chain family member 6)
- SLC10A4 (solute carrier family 10 member 4)
- ATAD3C (ATPase family AAA domain containing 3C)
- CYGB (cytoglobin)
- ADAM20 (ADAM metallopeptidase domain 20)
- CD8B (CD8 subunit beta)
- EPN3 (epsin 3)
- DAND5 (DAN domain BMP antagonist family member 5)
- AK1 (adenylate kinase 1)
- MAPK15 (mitogen-activated protein kinase 15)
- SLC28A3 (solute carrier family 28 member 3)
- PAX3 (paired box 3)
- TBX15 (T-box transcription factor 15)
- IHO1 (interactor of HORMAD1 1)
- TMPRSS4 (transmembrane serine protease 4)
- IL1R1 (interleukin 1 receptor type 1)
- GTSF1 (gametocyte specific factor 1)
- INSRR (insulin receptor related receptor)
- ARHGAP9 (Rho GTPase activating protein 9)
- GLYCTK (glycerate kinase)
- CLDN9 (claudin 9)
- CIROZ (ciliated left-right organizer protein containing ZP-N domains)
- PRB4 (proline rich protein BstNI subfamily 4)
- FGF23 (fibroblast growth factor 23)
- SLC26A4 (solute carrier family 26 member 4)
- HS3ST6 (heparan sulfate-glucosamine 3-sulfotransferase 6)
- ITGA11 (integrin subunit alpha 11)
- MESP1 (mesoderm posterior bHLH transcription factor 1)
- GPR146 (G protein-coupled receptor 146)
- ARHGAP40 (Rho GTPase activating protein 40)
- CAGE1 (cancer antigen 1)
- SVOP (SV2 related protein)
- DENND2A (DENN domain containing 2A)
- CDHR5 (cadherin related family member 5)
- OR52N4 (olfactory receptor family 52 subfamily N member 4)
- ANKRD65 (ankyrin repeat domain 65)
- UHRF2 (ubiquitin like with PHD and ring finger domains 2)
- CYB561A3 (cytochrome b561 family member A3)
- SYPL2 (synaptophysin like 2)
- MSS51 (MSS51 mitochondrial translational activator)
- GTF3C5 (general transcription factor IIIC subunit 5)
- MEX3A (mex-3 RNA binding family member A)
- RAB8A (RAB8A, member RAS oncogene family)
- RUNDC3B (RUN domain containing 3B)
- EPCAM (epithelial cell adhesion molecule)
- DUSP28 (dual specificity phosphatase 28)
- NPAT (nuclear protein, coactivator of histone transcription)
- HDIP1 (HDAC and MIER1 interacting protein 1)
- FGFR1 (fibroblast growth factor receptor 1)
- EDARADD (EDAR associated via death domain)
- MAGIX (MAGI family member, X-linked)
- SIGLEC15 (sialic acid binding Ig like lectin 15)
- ZMYND19 (zinc finger MYND-type containing 19)
- C16orf54 (chromosome 16 open reading frame 54)
- BMI1 (BMI1 proto-oncogene, polycomb ring finger)
- EBF3 (EBF transcription factor 3)
- LRRC3 (leucine rich repeat containing 3)
- BMP8B (bone morphogenetic protein 8b)
- CFAP96 (cilia and flagella associated protein 96)
- TCEA1 (transcription elongation factor A1)
- SYS1 (SYS1 golgi trafficking protein)
- PDE3A (phosphodiesterase 3A)
- WDR7 (WD repeat domain 7)
- SPATA2L (spermatogenesis associated 2 like)
- U2AF1L4 (U2 small nuclear RNA auxiliary factor 1 like 4)
- MTX3 (metaxin 3)
- PPP6R2 (protein phosphatase 6 regulatory subunit 2)
- KCNC4 (potassium voltage-gated channel subfamily C member 4)
- MLXIPL (MLX interacting protein like)
- CDHR3 (cadherin related family member 3)
- KNL1 (kinetochore scaffold 1)
- STAP2 (signal transducing adaptor family member 2)
- RAPGEF2 (Rap guanine nucleotide exchange factor 2)
- ACBD4 (acyl-CoA binding domain containing 4)
- ZBTB2 (zinc finger and BTB domain containing 2)
- MYOT (myotilin)
- IL34 (interleukin 34)
- ALDH3A2 (aldehyde dehydrogenase 3 family member A2)
- UBE2J2 (ubiquitin conjugating enzyme E2 J2)
- FAM3C (FAM3 metabolism regulating signaling molecule C)
- CCK (cholecystokinin)
- PDE6G (phosphodiesterase 6G)
- CDC27 (cell division cycle 27)
- SHLD3 (shieldin complex subunit 3)
- PUF60 (poly(U) binding splicing factor 60)
- RMND5B (required for meiotic nuclear division 5 homolog B)
- ZNF581 (zinc finger protein 581)
- SMOC1 (SPARC related modular calcium binding 1)
- TRIM72 (tripartite motif containing 72)
- MBD2 (methyl-CpG binding domain protein 2)
- NXNL2 (nucleoredoxin like 2)
- SLC2A3 (solute carrier family 2 member 3)
- TCHP (trichoplein keratin filament binding)
- SLC16A12 (solute carrier family 16 member 12)
- LRRC51 (leucine rich repeat containing 51)
- LHX8 (LIM homeobox 8)
- PRCD (photoreceptor disc component)
- B9D2 (B9 domain containing 2)
- ZNF787 (zinc finger protein 787)
- JAKMIP3 (Janus kinase and microtubule interacting protein 3)
- UNC5CL (unc-5 family C-terminal like)
